BRD-K65182930_NVP-AUY922_BT20_24_h_1.11_um
Homo sapiens, Harmonizome dataset LINCS L1000 CMAP Signatures of Differentially Expressed Genes for Small Molecules

Set type: small molecule perturbation
Association: gene-small molecule associations by differential expression of gene following small molecule perturbation
Measurement: gene expression by L1000 assay

Increased expression (69):
- 1060P11.3
- ADGRG2 (adhesion G protein-coupled receptor G2)
- AFF1 (ALF transcription elongation factor 1)
- ARL6IP5 (ARF like GTPase 6 interacting protein 5)
- AURKA (aurora kinase A)
- BAG3 (BAG cochaperone 3)
- BEX1 (brain expressed X-linked 1)
- BID (BH3 interacting domain death agonist)
- BIRC3 (baculoviral IAP repeat containing 3)
- CALU (calumenin)
- CAPN6 (calpain 6)
- CCL20 (C-C motif chemokine ligand 20)
- CCNG1 (cyclin G1)
- CD3D (CD3 delta subunit of T-cell receptor complex)
- CDK19 (cyclin dependent kinase 19)
- CITED2 (Cbp/p300 interacting transactivator with ED-rich tail 2)
- CLU (clusterin)
- CPVL (carboxypeptidase vitellogenic like)
- CXCL8 (C-X-C motif chemokine ligand 8)
- DEFB1 (defensin beta 1)
- ENPP2 (ectonucleotide pyrophosphatase/phosphodiesterase 2)
- EPHA4 (EPH receptor A4)
- ESR1 (estrogen receptor 1)
- FAM117A (family with sequence similarity 117 member A)
- FXR1 (FMR1 autosomal homolog 1)
- GAS1 (growth arrest specific 1)
- GLIPR1 (GLI pathogenesis related 1)
- GLUL (glutamate-ammonia ligase)
- GPC3 (glypican 3)
- GPNMB (glycoprotein nmb)
- HERC5 (HECT and RLD domain containing E3 ubiquitin protein ligase 5)
- HOXA10 (homeobox A10)
- HSPA1A (heat shock protein family A (Hsp70) member 1A)
- HSPA4L (heat shock protein family A (Hsp70) member 4 like)
- HSPA8 (heat shock protein family A (Hsp70) member 8)
- HSPB8 (heat shock protein family B (small) member 8)
- HSPD1 (heat shock protein family D (Hsp60) member 1)
- IGFBP1 (insulin like growth factor binding protein 1)
- IGFBP3 (insulin like growth factor binding protein 3)
- JMJD6 (jumonji domain containing 6, arginine demethylase and lysine hydroxylase)
- KDELR3 (KDEL endoplasmic reticulum protein retention receptor 3)
- KLHDC10 (kelch domain containing 10)
- KRT19 (keratin 19)
- LOX (lysyl oxidase)
- LTB (lymphotoxin beta)
- MAGED1 (MAGE family member D1)
- MAL (mal, T cell differentiation protein (MAL blood group))
- NEFL (neurofilament light chain)
- NEFM (neurofilament medium chain)
- NPTX2 (neuronal pentraxin 2)
- P4HA2 (prolyl 4-hydroxylase subunit alpha 2)
- PBK (PDZ binding kinase)
- PCP4 (Purkinje cell protein 4)
- PNMA8A (PNMA family member 8A)
- PTGER4 (prostaglandin E receptor 4)
- PTN (pleiotrophin)
- PTPRC (protein tyrosine phosphatase receptor type C)
- QPRT (quinolinate phosphoribosyltransferase)
- RASGRP1 (RAS guanyl releasing protein 1)
- RGS4 (regulator of G protein signaling 4)
- RIPOR2 (RHO family interacting cell polarization regulator 2)
- SCAF11 (SR-related CTD associated factor 11)
- SEC31A (SEC31 homolog A, COPII component)
- SLC1A1 (solute carrier family 1 member 1)
- SLC6A14 (solute carrier family 6 member 14)
- SRGN (serglycin)
- STK26 (serine/threonine kinase 26)
- UBFD1 (ubiquitin family domain containing 1)
- WFDC2 (WAP four-disulfide core domain 2)

Decreased expression (92):
ABCC3, ACKR3, ADGRF5, ALDH1A3, ALDH7A1, AMIGO2, ANXA1, ANXA3, AREG, ATF3, ATP1A2, CAMK2N1, CCND2, CD24, CD36, CDC45, CLC, CRIP2, DNAJA3, DYNLT1, EBP, ECHDC3, EIF5A, EMP1, ETS2,
F3, FABP4, FILIP1L, FJX1, FN1, FOSL1, FXYD5, G0S2, GADD45A, GALE, H1-0, HACD1, HBEGF, HMGCS2, HMOX1, HOPX, IER3, IGHD, INHBA, ITGA6, LDLR, LEPROT, LIMCH1, LMCD1, LPL,
MAFF, MAPK13, MARCKSL1, MBNL2, MCM4, MCM5, MCM6, MMD, MPHOSPH6, MPO, MUC1, NFIB, NRIP1, NRP1, PCK1, PCNA, PEA15, PFKFB3, PLAU, PLCB3, PNP, PRG2, PRKCD, PSMG1, PTGS1,
PTP4A3, RAB13, RIN2, S100A9, SDC1, SFN, SLC39A4, SPON1, STEAP3, TGFBI, THBS1, TKTL1, TM4SF1, TPM1, VCAN, WNT5A, ZFPM2
